# Roles Hdac1 Hdac2 Developing GSE122834 1

Organism: Mus musculus
Source: Enrichr library RNAseq Automatic GEO Signatures Mouse
Set type: genes differentially expressed between conditions of a GEO RNA-seq study

Up-regulated or higher (250):
Mmd Fndc5 Rps6ka1 Dnajc12 Fig4 Itprid2 Nlgn2 Saxo6 Qdpr Ly6h Adam15 Grina Vax2 Tead3 Atp8b4 Efhd1 H2-Ab1 Col27a1 Mfsd1 Heatr5b Cadm3 St8sia4 Col11a1 Gstt1 Zfp703
Kdm1b Atp8a1 Lynx1 Foxi3 Dusp9 Ctsl Zfpm1 Prkcb Cnp Rassf2 Spag4 Card19 Qsox1 Fzd4 S1pr2 Tesc Prkx Stim1 Myo6 Acadm Tmeff2 Eno2 Cotl1 Bbln H2-K1
Rhpn2 Hspa2 Zcchc24 Eml3 Pcdh17 Rpp40 Sun2 Pfkp Bid Adss1 Trim9 Tspan17 Pdlim4 Dedd2 Gamt Atox1 Optn Fbxo10 Mak Tagln2 Dmrta1 Plcd1 AC152063.15 Gm266 Sesn2
Plpp2 Acss2 Jph3 Ccdc171 Nln Tubb6 Pnma2 Tmem120a Dnm1 Gpd1l Tmem50b Amn Micall1 Gdpd5 Dok7 Chchd10 Aldh6a1 Asl Tppp Lactb Rnf152 Capns1 Wsb2 Gm2a Rasa4
Tfeb Gpx3 Snta1 Esrra Ucp2 Gchfr Armh4 Bace2 Pctp Plch2 Chp1 Aspg Phf13 Iqgap1 Aass Cul9 Pde1c H2-Q7 Prkcd Ddt Rasl10b Tmem145 Mims2 AI464131 Hk1
H2-D1 Peds1 Ninj1 Sord Bbx Slc1a6 Lonrf3 Selenom Ppm1e Mindy2 Syt17 Asb1 Tap1 Stxbp2 Cpne5 Shisa4 Pitpnm1 Ero1b Slc13a5 Mmp17 Tmem160 CR974586.6 Hid1 Mybpc1 Tcaf2
Abcc8 Fbxo44 Sgsm2 Manba Lrrc3 C2cd2 Gpr153 Castor2 Stat1 Pdgfa H2-Q4 Fuca1 Pianp Sdf2l1 5031439G07Rik Lmo7 Fhod3 Stbd1 Sema6c Dpysl4 Plin3 Dusp28 Zbtb46 Mxra7 Rflnb
Mt1 Ccdc136 Stard9 Clstn3 Cacna1h Ppfia3 Cabp7 Aldh2 Dnase2a Glrx Jak1 Peli3 Pdk2 Stag3 Coro2a Dcxr Ttc7 Met Speg Dusp3 Nphp3 Grn Limk1 Crabp2 Cpt1a
Tshz3 Pcbp3 Slc25a1 Cdhr1 Skap2 Nptxr Nudt18 Helb Aifm2 Prr15 Rasa3 Acaa2 Slc23a2 Tcfl5 Tmcc3 Rell2 Rgs17 Kif19a Stom Card10 Gnb5 Tnfaip2 Kremen1 Lrp11 Hcn2
Mfge8 Abca3 Rel Dennd4a Ppfibp1 Rab32 AW551984 Nup62cl Entrep1 Fchsd1 Bmf Plekhf1 Cep128 Nt5dc3 Tapbp Garnl3 Trip10 Fam131c Ybx2 Gcdh Efr3a Lrrn2 Mt2 Zscan10 Tap2

Down-regulated or lower (250):
Stoml2, Bclaf1, Meaf6, Snrpd1, Pes1, Ppia, Nudt15, Cyp51, Phf6, Fam98b, Tada2a, Nedd4, Dipk1c, Draxin, Ssbp1, Fubp1, Zfp422, Pcna, Etv5, Xrcc5, Zik1, Slc39a3, Ahcy, Zfp260, Tead2,
Tpi1, Tfdp1, Mrpl45, Srsf1, Ddx39b, Alkbh1, Tceal8, Akr1e1, Ddx1, Cibar1, Ssrp1, Msmo1, Srsf3, Snx6, Tuba1b, Cdk4, Sephs1, Cct3, Tab1, Hdac2, Eme1, Spin1, Nbn, Morf4l2, Mmgt2,
Fiz1, Mmp14, Selenoh, Gtf2h3, Bcl7a, Eno1, Ehbp1, Mpdu1, Kctd15, Tef, Gmps, Macroh2a2, Prps1l3, Marcksl1, Zfp219, Chtf8, Tardbp, Cdca7l, Tmem39b, Alyref, Adprh, Secisbp2, Ufc1, Nrarp, Bex3,
Nxph4, Zfp644, Ranbp1, Tfap2e, Tmc7, Clgn, Zfp280d, Socs2, Rbmxl1, Dkc1, Pygo1, Mrps33, Mat2a, Zfp773, Taf1d, Bacc1, Mrpl23-ps1, Nucleolin, Sc5d, Ssb, Usb1, Sf3b1, Anp32b, Prdx1, Nup37,
Ift172, Larp7, Insig1, Hmgb3, Srsf6, Ttc23, Ska2, Gtf3c3, Snrnp200, Pon2, Rbm3, Nxf1, Pick1, Nfatc4, Tmpo, St6gal2, Smarce1, Zfp207, Luc7l, Ccnd1, Idi1, Nop56, Luc7l3, Angel2, Zfp146,
Bmi1, Ldha, Skp2, Hmgcs1, Pgk1, Ppp2r3c, Mpdz, Ptrh2, Nlgn3, Rpl14-ps1, Gmpr2, Hnrnpa2b1, Kbtbd4, Snrpa1, Zfp24, Msantd3, Sumo2, Dnttip2, Matr3, Nsmaf, Hnrnpm, Zfx, Set, Cers2, Eif4a1,
Hmgcr, Vcf2, Serbp1, Rtl5, Zfp428, Fndc4, Rnd1, Ppa1, Hdac1, Srsf7, Paip2, Ints12, Rcbtb2, Zfp266, Prpf31, U2af1, Nup205, Cdca7, Echdc1, Gm10123, Ppil1, Resf1, Cenpv, Ubb-ps, Thumpd3,
Isy1, 1810024B03Rik, Ube2e3, Hsp90aa1, Son, Zfp90, Ptpn2, Stat4, Fgfbp3, Rbm39, Ewsr1, Acp2, Rbm25, Tfrc, G3bp1, Cdc123, Ptbp1, Casd1, Eif2d, Chchd1, Rrm1, Eif4g2, Tra2b, Neto2, Hnrnpa1,
Prrt2, Hmgxb4, Ppp4r3b, Ythdf2, Tom1l1, Ctnna1, Ppid, Khdc4, Supt16, Snw1, Gnl3, Hmgb2, Sf3a3, Thoc7, Plk4, Cpsf7, Fbxw4, Scd2, Nde1, Dis3l, Clns1a, Actl6a, Morf4l1, Ecd, Top1,
Hnrnph1, Csde1, Rsl1d1, Sarnp, Lss, Seh1l, Pabpn1, Rhno1, Npm1, Lgalsl, Tsen2, Asf1a, Uspl1, Mfsd2a, Kitl, Srek1, Elp2, Brix1, Atp5mc2, Ppp1r8, Cbx5, Ttyh1, Dctd, Tmem237, Caprin1

Study: GSE122834
